# tiabendazole-4579

Organism: Homo sapiens
Source: Harmonizome dataset CMAP Signatures of Differentially Expressed Genes for Small Molecules
Set type: small molecule perturbation
Association: gene-small molecule associations by differential expression of gene following small molecule perturbation
Measurement: gene expression by microarray

Increased expression (100):
HOXA2 MYO9B FLVCR2 RAG2 ZNF24 FGFR4 ADD2 CADM4 TSFM TK2 KCNJ1 KCNF1 ARHGEF26 CUZD1 RAB3A DSCAM SPTBN5 ITGB1 LILRB3 RPL13 FLT4 GNAI3 CHRNB3 PDPR AP2A2
ZNF225 LIG3 LIG4 PIP5K1A WSB1 MYOZ3 ZC2HC1C SGCD LDLRAD4 EGR2 YWHAH-AS1 APBB2 LY6G6C BMP2 CREM SLC22A14 SPSB3 DPY19L1 ZNF268 RUNX1 TEF PI4K2A P2RY4 TBX2 CBARP
CNOT4 CNGA1 COQ7 RGCC PLA2G10 PVT1 ABCD4 PSG11 CCP110 GNG7 FGFR2 CACFD1 ENO3 SLC30A5 KIF1C FBLN1 ZNF230 HECW1 ZNF219 PRDM14 CPLANE1 PLIN2 STRN HEMK1 CLCN7
IL1RN PARP11 DOK4 GRM8 INSR PDE4DIP KLK2 GPD2 PDE4D ARHGEF4 SCAND2P HHAT AKR1D1 PTPN2 RIBC2 SPATA1 ATPAF2 LGALS8 ARHGEF2 ID4 FZR1 ZNF235 SYDE1 PFKFB4 PDGFRA

Decreased expression (95):
ABHD18, ABTB2, ACBD4, ADGRB2, AHDC1, ANKRD40, ANP32A-IT1, ANXA2P1, AXIN1, B3GALT4, C21orf91, C22orf46P, CA9, CINP, CLEC2B, CLIC3, COL9A2, CPZ, CXCL3, CYP2R1, CYP39A1, DAGLA, DLL3, EDIL3, ELAVL3,
ELSPBP1, EYA4, FAAP24, FAM184A, FKBP10, GABBR1, GAL3ST4, GALK1, GRAMD1C, H1-3, H2AC18, H3C8, HNRNPA3P1, IGSF3, IPO8, ISL1, ITPKA, KDM5C, KLF13, LIME1, LMNB1, LMO7, LOC257152, MAMLD1, MDFI,
MLYCD, MOB3B, MUC3B, NACA2, OPA3, OVGP1, PDE6B, PDK4, PITPNM1, PLD2, PLEKHF1, PRB3, PROX1, PRR15L, PTPN14, PTPRS, PXMP4, RAB5B, RBL1, ROM1, SAYSD1, SCD5, SCG2, SCGB2A2, SCN8A,
SKIC2, SLC20A2, SLC2A6, SLC67A1, SLC9A2, SMAD7, SNRPN, STK16, TGFBRAP1, TMEM212, TOM1, TRAF2, UGT8, VASH1, ZDHHC24, ZFHX3, ZNF214, ZNF334, ZNF426, ZNF862
